# SEC11A

Organism: Homo sapiens
Source: Harmonizome dataset CM4AI KOLF21J CRISPRi Gene Perturbation Atlas
Set type: gene perturbation
Association: gene-gene perturbation associations by differential expression of gene A following perturbation of gene B
Measurement: gene expression by RNA-seq

SEC11 homolog A (S. cerevisiae). This gene encodes a member of the peptidase S26B family. The encoded protein is an 18kDa subunit of the signal peptidase complex and has been linked to cell migration and invasion, gastric cancer and lymph node metastasis. Alternative splicing results in multiple transcript variants. A related pseudogene has been identified on chromosome 8. [provided by RefSeq, Dec 2012] (NCBI Entrez Gene Database, 23478)

Increased expression (240):
SLC6A4, KRT20, CASP4, GJA10, OR2AG1, LRRC52, MUC5B, KCNJ9, PAX7, GFAP, TUBB1, PNMA5, GLYAT, SLC5A7, USP29, FAM24A, SPAM1, CELF6, PLIN1, TMEM176B, DNASE1L3, PON1, TMEM244, TAL2, C11orf87,
ATOH7, OR5AN1, GYS2, NMUR2, SPAG6, CYP4A22, LOC102724877, METTL21C, NR2F2, MEIG1, B3GNT8, TBATA, F7, TDRD9, C9orf152, EDDM3B, SPP2, KCNE1, F2, DPPA3, SOWAHB, LRRC61, TSSK1B, SPATA31G1, H3-5,
VSIR, SLC7A13, RHCG, C20orf202, SLC2A5, ADRB1, FCMR, RASD1, ZNF705G, DERPC, ATP5MGL, CIMIP4, H3-7, OR52P1, LY6L, EZHIP, DEFB131A, ACP4, CFAP107, H2BW2, H1-8, HTR3C, TAF1L, ARL5C, CAPN11,
ACTL10, COX7A1, LOX, SIX3, FAM90A26, PLEKHG7, UPK3B, CD274, C1orf87, IRF5, LTF, ABCB11, GSC, NPFF, TFEC, OVOL3, OR11A1, C3orf80, IL31RA, PANX3, FGF21, GPD1, RORC, TNR, SYNE3,
PSG9, CAMK2A, WFDC9, PAGE4, APOC2, HUS1B, MAB21L2, CST7, NXNL1, CMTM5, PYHIN1, A3GALT2, EBF2, IL17REL, GAL3ST2, FNDC9, GNA15, HAMP, MUCL1, RASGRP3, MUC13, CRHBP, TAGAP, SLC38A8, PSG8,
SH2D1A, SLC25A31, IGIP, ACSS1, NPY2R, FCRL3, UTS2R, SMPX, VWA3B, ISL1, TEKT1, CHI3L1, RGCC, P2RX2, CFH, SAMD5, CFB, FCN1, MMP10, TBC1D26, DMRTC1, MAGEC3, GALNT15, PRRX1, TRPM8,
GLT6D1, FOXG1, EPO, KCNJ16, AMER2, TGM7, CALML6, TEX35, SDSL, C9orf50, TSPAN32, NEUROD2, DBX2, ANGPTL3, KIF4B, RNMT, SPACA9, RNF222, SMIM45, TRIM47, SET, CDC42EP4, DRD4, SERBP1, SLC1A2,
FGF23, CFAP119, AQP7, AOC3, TNFSF9, HPSE2, EFHD2, RRAGC, EDNRB, CCNI2, IKZF5, TAF6, BTN2A1, TMEM184B, DNAH3, BCORL1, TRPA1, MRPS2, PRP4K, PCK2, TMCO6, GNA11, DDX56, DLL3, GABBR2,
DNPH1, FBXL4, TPRG1L, FBXO42, TJP1, HINT1, ELF4, ZNF680, AGAP6, SLCO3A1, CSRNP2, STARD7, AP3S2, MRPL23, TMC4, COLGALT2, FBXO21, XNDC1N, RPA4, UGCG, CKAP2, KMT5A, EFNA4, WFIKKN1, CAMK2N2,
MAN2C1, MCF2, TWNK, SOHLH2, EIPR1, CCDC57, RPS11, ALKBH6, MRPL17, LSG1, PLS1, FKBP2, PEX11B, PLCXD3, EIF4G3

Decreased expression (106):
- LHX6 (LIM homeobox 6)
- CGB7 (chorionic gonadotropin subunit beta 7)
- FCGR2A (Fc gamma receptor IIa)
- RAB44 (RAB44, member RAS oncogene family)
- AQP4 (aquaporin 4)
- BTNL9 (butyrophilin like 9)
- STKLD1 (serine/threonine kinase like domain containing 1)
- MBLAC1 (metallo-beta-lactamase domain containing 1)
- ADTRP (androgen dependent TFPI regulating protein)
- SGPP2 (sphingosine-1-phosphate phosphatase 2)
- SERPIND1 (serpin family D member 1)
- FCN3 (ficolin 3)
- DNAJC22 (DnaJ heat shock protein family (Hsp40) member C22)
- CSTL1 (cystatin like 1)
- MEIKIN (meiotic kinetochore factor)
- IL33 (interleukin 33)
- RSPH14 (radial spoke head 14 homolog)
- C6orf118 (chromosome 6 open reading frame 118)
- PSG3 (pregnancy specific beta-1-glycoprotein 3)
- PFN4 (profilin family member 4)
- PPP1R3G (protein phosphatase 1 regulatory subunit 3G)
- RASA4 (RAS p21 protein activator 4)
- HPGDS (hematopoietic prostaglandin D synthase)
- ADAM12 (ADAM metallopeptidase domain 12)
- CTXND1 (cortexin domain containing 1)
- RPS21-DT (RPS21 divergent transcript)
- STING1 (stimulator of interferon response cGAMP interactor 1)
- LSMEM2 (leucine rich single-pass membrane protein 2)
- CATSPERT (catsper channel auxiliary subunit tau)
- ZNF723 (zinc finger protein 723)
- KCNH6 (potassium voltage-gated channel subfamily H member 6)
- TIMM50 (translocase of inner mitochondrial membrane 50)
- SEC11A (SEC11 homolog A, signal peptidase complex subunit)
- MKRN2 (makorin ring finger protein 2)
- SLC35A2 (solute carrier family 35 member A2)
- GNB5 (G protein subunit beta 5)
- TMEM86B (transmembrane protein 86B)
- TMC3 (transmembrane channel like 3)
- KCTD11 (potassium channel tetramerization domain containing 11)
- GPR171 (G protein-coupled receptor 171)
- SFRP5 (secreted frizzled related protein 5)
- ART5 (ADP-ribosyltransferase 5)
- ATAD5 (ATPase family AAA domain containing 5)
- ITGB4 (integrin subunit beta 4)
- TMEM51 (transmembrane protein 51)
- COQ6 (coenzyme Q6, monooxygenase)
- ENOPH1 (enolase-phosphatase 1)
- SOCS3 (suppressor of cytokine signaling 3)
- ANKRD16 (ankyrin repeat domain 16)
- BIN1 (bridging integrator 1)
- ZNF593 (zinc finger protein 593)
- PTCD1 (pentatricopeptide repeat domain 1)
- SNX4 (sorting nexin 4)
- BCL2L11 (BCL2 like 11)
- FOXP2 (forkhead box P2)
- TM2D1 (TM2 domain containing 1)
- MAD2L1 (mitotic arrest deficient 2 like 1)
- ZCCHC7 (zinc finger CCHC-type containing 7)
- TRABD (TraB domain containing)
- CAPZA1 (capping actin protein of muscle Z-line subunit alpha 1)
- KHSRP (KH-type splicing regulatory protein)
- GMPS (guanosine monophosphate synthase)
- REPIN1 (replication initiator 1)
- HMGN2 (high mobility group nucleosomal binding domain 2)
- SEZ6L2 (seizure related 6 homolog like 2)
- CBFA2T3 (CBFA2/RUNX1 partner transcriptional co-repressor 3)
- DNAJC9 (DnaJ heat shock protein family (Hsp40) member C9)
- MLPH (melanophilin)
- ZNF79 (zinc finger protein 79)
- ELL2 (elongation factor for RNA polymerase II 2)
- ALKBH8 (alkB homolog 8, tRNA methyltransferase)
- PLA2G10 (phospholipase A2 group X)
- FSCN3 (fascin actin-bundling protein 3)
- MUC20 (mucin 20, cell surface associated)
- RTBDN (retbindin)
- EOLA1 (endothelium and lymphocyte associated ASCH domain 1)
- CCER2 (coiled-coil glutamate rich protein 2)
- SOX8 (SRY-box transcription factor 8)
- NPAT (nuclear protein, coactivator of histone transcription)
- GAS6 (growth arrest specific 6)
- NHSL3 (NHS like 3)
- RDH5 (retinol dehydrogenase 5)
- APC (APC regulator of Wnt signaling pathway)
- KANK1 (KN motif and ankyrin repeat domains 1)
- TMED9 (transmembrane p24 trafficking protein 9)
- TXNL1 (thioredoxin like 1)
- ABLIM1 (actin binding LIM protein 1)
- CRIPTO (cripto, EGF-CFC family member)
- FOXN2 (forkhead box N2)
- RSPH3 (radial spoke head 3)
- CDX4 (caudal type homeobox 4)
- CGRRF1 (cell growth regulator with ring finger domain 1)
- ZNF860 (zinc finger protein 860)
- EIF2AK3 (eukaryotic translation initiation factor 2 alpha kinase 3)
- GKAP1 (G kinase anchoring protein 1)
- MICOS10 (mitochondrial contact site and cristae organizing system subunit 10)
- FOXK2 (forkhead box K2)
- AFF1 (ALF transcription elongation factor 1)
- KIAA1614 (KIAA1614)
- NFASC (neurofascin)
- PRCP (prolylcarboxypeptidase)
- RASSF3 (Ras association domain family member 3)
- SNX8 (sorting nexin 8)
- ZNF580 (zinc finger protein 580)
- RPL37 (ribosomal protein L37)
- ABHD6 (abhydrolase domain containing 6, acylglycerol lipase)
